Organism: Homo sapiens
Source: Harmonizome dataset NIBR DRUG-seq U2OS MoA Box Gene Expression Profiles
Set type: drug perturbation
Association: gene-drug perturbation associations by differential expression of gene following drug perturbation
Measurement: gene expression by RNA-seq

Increased expression (2):
- RPL37 (ribosomal protein L37)
- MS4A4A (membrane spanning 4-domains A4A)

Gene set: BD-45-WH14_1uM
Dose=1uM, HC067047, TRPV4 gene inhibitor targeting TRPV4 (Novartis, 2742550)
Link: https://pubchem.ncbi.nlm.nih.gov/compound/2742550
